# MECOM OE MOUSE GSE22434 CREEDSID GENE 1345 DOWN

Organism: Mus musculus (genes given as human orthologs)
Source: ChEA3 benchmark signatures
Content: genes that go down after a single transcription factor is knocked out, knocked down or overexpressed (GEO study)

Genes (128):
- COBLL1 (cordon-bleu WH2 repeat protein like 1)
- NCKAP1 (NCK associated protein 1)
- P2RY13 (purinergic receptor P2Y13)
- STK3 (serine/threonine kinase 3)
- NTS (neurotensin)
- PEX12 (peroxisomal biogenesis factor 12)
- STYXL1 (serine/threonine/tyrosine interacting like 1)
- PTGS2 (prostaglandin-endoperoxide synthase 2)
- FMN2 (formin 2)
- GPNMB (glycoprotein nmb)
- SFT2D3 (SFT2 domain containing 3)
- NKAPL (NFKB activating protein like)
- MYO3A (myosin IIIA)
- ADAM32 (ADAM metallopeptidase domain 32)
- MS4A7 (membrane spanning 4-domains A7)
- H3C7 (H3 clustered histone 7)
- DEPDC7 (DEP domain containing 7)
- TMEFF1 (transmembrane protein with EGF like and two follistatin like domains 1)
- AHRR (aryl hydrocarbon receptor repressor)
- TRHDE (thyrotropin releasing hormone degrading enzyme)
- COX7A1 (cytochrome c oxidase subunit 7A1)
- TEKT2 (tektin 2)
- NCKAP5 (NCK associated protein 5)
- C1QB (complement C1q B chain)
- RTL3 (retrotransposon Gag like 3)
- SMCO3 (single-pass membrane protein with coiled-coil domains 3)
- LRP4 (LDL receptor related protein 4)
- HAAO (3-hydroxyanthranilate 3,4-dioxygenase)
- RSAD2 (radical S-adenosyl methionine domain containing 2)
- NQO1 (NAD(P)H quinone dehydrogenase 1)
- VWA1 (von Willebrand factor A domain containing 1)
- LRRC58 (leucine rich repeat containing 58)
- ATF3 (activating transcription factor 3)
- MYBPH (myosin binding protein H)
- SCIN (scinderin)
- ASGR2 (asialoglycoprotein receptor 2)
- LPL (lipoprotein lipase)
- PIGM (phosphatidylinositol glycan anchor biosynthesis class M)
- GSTA1 (glutathione S-transferase alpha 1)
- FOXD4 (forkhead box D4)
- PYHIN1 (pyrin and HIN domain family member 1)
- CEACAM20 (CEA cell adhesion molecule 20)
- FPGT (fucose-1-phosphate guanylyltransferase)
- GBP2 (guanylate binding protein 2)
- PLA2G7 (phospholipase A2 group VII)
- KLK10 (kallikrein related peptidase 10)
- TRPA1 (transient receptor potential cation channel subfamily A member 1)
- TSPAN6 (tetraspanin 6)
- DCAF4 (DDB1 and CUL4 associated factor 4)
- BEST1 (bestrophin 1)
- SERPINE2 (serpin family E member 2)
- ZBTB33 (zinc finger and BTB domain containing 33)
- MARCO (macrophage receptor with collagenous structure)
- PGK2 (phosphoglycerate kinase 2)
- FAM3B (FAM3 metabolism regulating signaling molecule B)
- TGFBI (transforming growth factor beta induced)
- FAM151B (family with sequence similarity 151 member B)
- CPN2 (carboxypeptidase N subunit 2)
- VWF (von Willebrand factor)
- MMP8 (matrix metallopeptidase 8)
- PGBD1 (piggyBac transposable element derived 1)
- BEX1 (brain expressed X-linked 1)
- ARMC2 (armadillo repeat containing 2)
- NFKBIZ (NFKB inhibitor zeta)
- JPH4 (junctophilin 4)
- HLCS (holocarboxylase synthetase)
- TLR1 (toll like receptor 1)
- LGALS3 (galectin 3)
- GORAB (golgin, RAB6 interacting)
- EGR2 (early growth response 2)
- FOS (Fos proto-oncogene, AP-1 transcription factor subunit)
- PINLYP (phospholipase A2 inhibitor and LY6/PLAUR domain containing)
- ABCA1 (ATP binding cassette subfamily A member 1)
- CEP290 (centrosomal protein 290)
- MAGEB3 (MAGE family member B3)
- IER3 (immediate early response 3)
- WDR5B (WD repeat domain 5B)
- FBXW10 (F-box and WD repeat domain containing 10)
- MAP6 (microtubule associated protein 6)
- RHBDF1 (rhomboid 5 homolog 1)
- CD69 (CD69 molecule)
- DUSP1 (dual specificity phosphatase 1)
- SH2D4A (SH2 domain containing 4A)
- TLR7 (toll like receptor 7)
- EGR1 (early growth response 1)
- JUN (Jun proto-oncogene, AP-1 transcription factor subunit)
- CD96 (CD96 molecule)
- IFIT3 (interferon induced protein with tetratricopeptide repeats 3)
- GPR15 (G protein-coupled receptor 15)
- TSPYL4 (TSPY like 4)
- TJP1 (tight junction protein 1)
- HSPA1L (heat shock protein family A (Hsp70) member 1 like)
- NAT2 (N-acetyltransferase 2)
- TECRL (trans-2,3-enoyl-CoA reductase like)
- ZMAT3 (zinc finger matrin-type 3)
- FAS (Fas cell surface death receptor)
- PDE8B (phosphodiesterase 8B)
- CD5L (CD5 molecule like)
- ANXA13 (annexin A13)
- CCDC122 (coiled-coil domain containing 122)
- H2BC4 (H2B clustered histone 4)
- MBOAT2 (membrane bound glycerophospholipid O-acyltransferase 2)
- CFH (complement factor H)
- RGS1 (regulator of G protein signaling 1)
- BRWD3 (bromodomain and WD repeat domain containing 3)
- SDR42E1 (short chain dehydrogenase/reductase family 42E, member 1)
- AKAP14 (A-kinase anchoring protein 14)
- KAZALD1 (Kazal type serine peptidase inhibitor domain 1)
- GGH (gamma-glutamyl hydrolase)
- TMEM53 (transmembrane protein 53)
- NEURL3 (neuralized E3 ubiquitin protein ligase 3)
- FAM50B (family with sequence similarity 50 member B)
- PDE8A (phosphodiesterase 8A)
- DZANK1 (double zinc ribbon and ankyrin repeat domains 1)
- F12 (coagulation factor XII)
- KCNQ1 (potassium voltage-gated channel subfamily Q member 1)
- CXCL2 (C-X-C motif chemokine ligand 2)
- SPINT1 (serine peptidase inhibitor, Kunitz type 1)
- AURKC (aurora kinase C)
- SLC18B1 (solute carrier family 18 member B1)
- CCDC90B (coiled-coil domain containing 90B)
- DEFA4 (defensin alpha 4)
- HIC1 (HIC ZBTB transcriptional repressor 1)
- ZC4H2 (zinc finger C4H2-type containing)
- ACTRT1 (actin related protein T1)
- DGKI (diacylglycerol kinase iota)
- MYCN (MYCN proto-oncogene, bHLH transcription factor)
- IFIT1 (interferon induced protein with tetratricopeptide repeats 1)
